Organism: Homo sapiens
Source: Harmonizome dataset Tahoe Therapeutics Tahoe 100M Perturbation Atlas
Set type: drug perturbation
Association: gene-drug perturbation associations by differential expression of gene following drug perturbation
Measurement: gene expression by RNA-seq

Increased expression (100):
- AKAP12 (A-kinase anchoring protein 12)
- SERPINE1 (serpin family E member 1)
- PABPC1 (poly(A) binding protein cytoplasmic 1)
- FTH1 (ferritin heavy chain 1)
- SPTBN1 (spectrin beta, non-erythrocytic 1)
- ARHGAP26 (Rho GTPase activating protein 26)
- TRIO (trio Rho guanine nucleotide exchange factor)
- SMAD3 (SMAD family member 3)
- EIF4G2 (eukaryotic translation initiation factor 4 gamma 2)
- ANXA2 (annexin A2)
- GPRC5A (G protein-coupled receptor class C group 5 member A)
- SPAG9 (sperm associated antigen 9)
- ITGB1 (integrin subunit beta 1)
- EEF2 (eukaryotic translation elongation factor 2)
- USP3 (ubiquitin specific peptidase 3)
- AHNAK (AHNAK nucleoprotein)
- DGKD (diacylglycerol kinase delta)
- HSP90AB1 (heat shock protein 90 alpha family class B member 1)
- NAV2 (neuron navigator 2)
- VEZT (vezatin, adherens junctions transmembrane protein)
- FLNB (filamin B)
- CRIM1 (cysteine rich transmembrane BMP regulator 1)
- NDRG1 (N-myc downstream regulated 1)
- FNDC3B (fibronectin type III domain containing 3B)
- UBC (ubiquitin C)
- MYH9 (myosin heavy chain 9)
- FMNL2 (formin like 2)
- HELZ (helicase with zinc finger)
- NBAS (NBAS subunit of NRZ tethering complex)
- BIRC6 (baculoviral IAP repeat containing 6)
- NPM1 (nucleophosmin 1)
- EEF1A1 (eukaryotic translation elongation factor 1 alpha 1)
- ERO1A (endoplasmic reticulum oxidoreductase 1 alpha)
- ANKRD11 (ankyrin repeat domain 11)
- TBC1D8 (TBC1 domain family member 8)
- RASA2 (RAS p21 protein activator 2)
- MYOF (myoferlin)
- OGA (O-GlcNAcase)
- ABTB2 (ankyrin repeat and BTB domain containing 2)
- NAP1L1 (nucleosome assembly protein 1 like 1)
- HSPD1 (heat shock protein family D (Hsp60) member 1)
- AGFG1 (ArfGAP with FG repeats 1)
- SBF2 (SET binding factor 2)
- PTPRJ (protein tyrosine phosphatase receptor type J)
- NAMPT (nicotinamide phosphoribosyltransferase)
- RICTOR (RPTOR independent companion of MTOR complex 2)
- WDR43 (WD repeat domain 43)
- CD44 (CD44 molecule (IN blood group))
- NUP58 (nucleoporin 58)
- FLNA (filamin A)
- RTN4 (reticulon 4)
- OLA1 (Obg like ATPase 1)
- BHLHE40 (basic helix-loop-helix family member e40)
- PTBP3 (polypyrimidine tract binding protein 3)
- EIF4A1 (eukaryotic translation initiation factor 4A1)
- AKAP13 (A-kinase anchoring protein 13)
- UBR5 (ubiquitin protein ligase E3 component n-recognin 5)
- KDM3A (lysine demethylase 3A)
- PLEC (plectin)
- FAM107B (family with sequence similarity 107 member B)
- UBA2 (ubiquitin like modifier activating enzyme 2)
- BCL2L1 (BCL2 like 1)
- PTK2 (protein tyrosine kinase 2)
- ARL5B (ARF like GTPase 5B)
- PFKFB3 (6-phosphofructo-2-kinase/fructose-2,6-biphosphatase 3)
- DENND4A (DENN domain containing 4A)
- WAC (WW domain containing adaptor with coiled-coil)
- ACTG1 (actin gamma 1)
- TM4SF1 (transmembrane 4 L six family member 1)
- ATP13A3 (ATPase 13A3)
- P4HA1 (prolyl 4-hydroxylase subunit alpha 1)
- KCTD9 (potassium channel tetramerization domain containing 9)
- TPD52 (tumor protein D52)
- PRKDC (protein kinase, DNA-activated, catalytic subunit)
- POTEF (POTE ankyrin domain family member F)
- APP (amyloid beta precursor protein)
- KIRREL3 (kirre like nephrin family adhesion molecule 3)
- ZFAND6 (zinc finger AN1-type containing 6)
- PTPN12 (protein tyrosine phosphatase non-receptor type 12)
- ADAM9 (ADAM metallopeptidase domain 9)
- SLC6A6 (solute carrier family 6 member 6)
- KLF6 (KLF transcription factor 6)
- UBA6 (ubiquitin like modifier activating enzyme 6)
- TNFRSF10D (TNF receptor superfamily member 10d)
- ECPAS (Ecm29 proteasome adaptor and scaffold)
- SAMD4A (sterile alpha motif domain containing 4A)
- HIF1A (hypoxia inducible factor 1 subunit alpha)
- RAB8B (RAB8B, member RAS oncogene family)
- USP9X (ubiquitin specific peptidase 9 X-linked)
- SETD5 (SET domain containing 5)
- DNAJC5 (DnaJ heat shock protein family (Hsp40) member C5)
- AKT3 (AKT serine/threonine kinase 3)
- RPL28 (ribosomal protein L28)
- PARD3 (par-3 family cell polarity regulator)
- BIRC3 (baculoviral IAP repeat containing 3)
- NEDD4 (NEDD4 E3 ubiquitin protein ligase)
- MARCHF6 (membrane associated ring-CH-type finger 6)
- DSCAM (DS cell adhesion molecule)
- EIF4H (eukaryotic translation initiation factor 4H)
- JAK1 (Janus kinase 1)

Decreased expression (100):
- HSPA5 (heat shock protein family A (Hsp70) member 5)
- TMSB10 (thymosin beta 10)
- EGFR (epidermal growth factor receptor)
- HSP90B1 (heat shock protein 90 beta family member 1)
- RPS19 (ribosomal protein S19)
- IGFBP3 (insulin like growth factor binding protein 3)
- MT2A (metallothionein 2A)
- GAPDH (glyceraldehyde-3-phosphate dehydrogenase)
- VCL (vinculin)
- CD55 (CD55 molecule (Cromer blood group))
- IFI6 (interferon alpha inducible protein 6)
- RPS6 (ribosomal protein S6)
- RPL35A (ribosomal protein L35a)
- RPS29 (ribosomal protein S29)
- ZSWIM6 (zinc finger SWIM-type containing 6)
- PITPNC1 (phosphatidylinositol transfer protein cytoplasmic 1)
- RPS23 (ribosomal protein S23)
- GOLGB1 (golgin B1)
- PDE4D (phosphodiesterase 4D)
- PARP14 (poly(ADP-ribose) polymerase family member 14)
- GBE1 (1,4-alpha-glucan branching enzyme 1)
- RPL23 (ribosomal protein L23)
- ERN1 (endoplasmic reticulum to nucleus signaling 1)
- RRBP1 (ribosome binding protein 1)
- PAPPA (pappalysin 1)
- EIF1 (eukaryotic translation initiation factor 1)
- IGFBP4 (insulin like growth factor binding protein 4)
- RIGI (RNA sensor RIG-I)
- EGR1 (early growth response 1)
- NRG1 (neuregulin 1)
- ZBTB20 (zinc finger and BTB domain containing 20)
- IGFBP1 (insulin like growth factor binding protein 1)
- IER3 (immediate early response 3)
- BASP1 (brain abundant membrane attached signal protein 1)
- CXCL5 (C-X-C motif chemokine ligand 5)
- PTMA (prothymosin alpha)
- KYNU (kynureninase)
- SP100 (SP100 nuclear body protein)
- OSMR (oncostatin M receptor)
- AADAC (arylacetamide deacetylase)
- EFNA5 (ephrin A5)
- PDLIM5 (PDZ and LIM domain 5)
- TPM1 (tropomyosin 1)
- DUSP16 (dual specificity phosphatase 16)
- INTS6 (integrator complex subunit 6)
- RPS3 (ribosomal protein S3)
- ST6GAL2 (ST6 beta-galactoside alpha-2,6-sialyltransferase 2)
- RPS27 (ribosomal protein S27)
- MAML3 (mastermind like transcriptional coactivator 3)
- RPS16 (ribosomal protein S16)
- RPLP2 (ribosomal protein lateral stalk subunit P2)
- S100A11 (S100 calcium binding protein A11)
- EXT1 (exostosin glycosyltransferase 1)
- HDLBP (high density lipoprotein binding protein)
- ZMYND8 (zinc finger MYND-type containing 8)
- ALCAM (activated leukocyte cell adhesion molecule)
- CCDC88A (coiled-coil and HOOK domain protein 88A)
- HLA-B (major histocompatibility complex, class I, B)
- RPL34 (ribosomal protein L34)
- RPS11 (ribosomal protein S11)
- PPIB (peptidylprolyl isomerase B)
- RHCG (Rh family C glycoprotein)
- LOXL2 (lysyl oxidase like 2)
- RPS5 (ribosomal protein S5)
- CXCL8 (C-X-C motif chemokine ligand 8)
- ZC3H12C (zinc finger CCCH-type containing 12C)
- RPS17 (ribosomal protein S17)
- RPS10 (ribosomal protein S10)
- ATP1B1 (ATPase Na+/K+ transporting subunit beta 1)
- PDE4B (phosphodiesterase 4B)
- PDGFA (platelet derived growth factor subunit A)
- P4HB (prolyl 4-hydroxylase subunit beta)
- EXOC4 (exocyst complex component 4)
- RPL38 (ribosomal protein L38)
- IRF2BP2 (interferon regulatory factor 2 binding protein 2)
- NHS (NHS actin remodeling regulator)
- BRAF (B-Raf proto-oncogene, serine/threonine kinase)
- CDK13 (cyclin dependent kinase 13)
- RPL36A (ribosomal protein L36a)
- HMGA2 (high mobility group AT-hook 2)
- BPTF (bromodomain PHD finger transcription factor)
- RPLP1 (ribosomal protein lateral stalk subunit P1)
- UGDH (UDP-glucose 6-dehydrogenase)
- EIF2AK2 (eukaryotic translation initiation factor 2 alpha kinase 2)
- CLIC4 (CLIC family member 4)
- GFPT2 (glutamine--fructose-6-phosphate transaminase 2)
- TBCA (tubulin folding cofactor A)
- CMIP (c-Maf inducing protein)
- RPS25 (ribosomal protein S25)
- ISG20 (interferon stimulated exonuclease gene 20)
- LMO7 (LIM domain 7)
- ZFHX3 (zinc finger homeobox 3)
- RPL12 (ribosomal protein L12)
- LAMC2 (laminin subunit gamma 2)
- HNRNPD (heterogeneous nuclear ribonucleoprotein D)
- SLCO1B3 (solute carrier organic anion transporter family member 1B3)
- ENO2 (enolase 2)
- RPL32 (ribosomal protein L32)
- CP (ceruloplasmin)
- SLC25A51 (solute carrier family 25 member 51)

Gene list: Rucaparib (phosphate)_A549
Rucaparib (phosphate) perturbation in A549 cell line (Tahoe Therapeutics)
